Organism: Homo sapiens
Source: Enrichr library LINCS L1000 Chem Pert
Set type: genes differentially expressed after treatment with a drug or compound
Resource: https://clue.io/

Up-regulated or higher (90):
NREP, BTBD2, AKAP13, ZNF780B, ARHGAP19, MEAK7, PRNP, NPBWR2, SPICE1, HNF4G, ITGB3, LEPR, ADD3, APOE, CMAS, CENPN, NTS, TAOK2, PNLIPRP2, TGM2, XK, NR3C1, IL21R, ST3GAL6, HUNK,
AZGP1P1, CD44, NPTN, JAG2, RARB, CCDC92, FZD1, KLHL9, NR0B1, IFT122, CCDC25, EI24, FBXO7, LOC145678, ARHGAP33, SIGLEC8, CCL17, ZNF355P, NR0B2, EPS8, NCKAP1, CEND1, WSB1, MELK, LRRC14,
CADM4, NOX4, DYRK3, KDM6A, ALPK1, PMP22, KDM4A, GINS3, BPHL, CEP104, TANK, CCNE2, ZNF586, ISG20, PMPCA, FERMT2, KLHL22, NOS2, RENBP, NR2F6, CORO1A, RELB, KLHL26, ADAMTS13, TXNRD1,
HSP90B1, DICER1, TAF4, SLC1A4, APMAP, ID4, CALU, FRMPD4, YIPF1, OGT, PPAN, KCNJ12, ADCK2, TBC1D1, PNMA2

Down-regulated or lower (95):
ASCC3 HTR3A EIF5 CDHR1 PARP2 MTERF3 CSH1 DOCK9 ITGB5 ZNF79 ACTL7A ATF7IP NNT AMDHD2 NGRN TWF2 FH FEV RFX5 CDC5L ASMT CALM1 SMNDC1 MIF FGA
CDC42BPA ZSCAN12 OGFRL1 ZYX CCN2 CD300A DNAAF2 ASIC2 RUVBL1 HLA-DMA ANKRD10 DDAH1 BABAM2 OXA1L CTBP2 KXD1 BMP3 CEP83 CCL11 CD3E CA12 ACAA1 NRF1 ALDH6A1 ASF1B
RHOV PPIL2 DHX9 ZNHIT2 ATP6V1D ARID5B TP53BP1 ARHGAP28 IPO13 AZU1 DTNB BRCA1 DAAM2 COX5A FBXL12 CACNB1 DYNLL1 FTSJ1 DNPH1 EMC8 CENPS CELF2 BHMT2 ANXA7 RAI14
CASP10 CAPN1 H2BC12L ZNHIT6 FOXG1 HGSNAT FANCI H4C4 OXCT1 GATA3 NOSIP PGGHG TNFRSF4 ATXN7L1 ZNF783 ARID3B AICDA FOS SPR EXO5

Gene set: CPC006 SKLU1 6H-curcumin-48.0
